EAF1
Homo sapiens, CM4AI KOLF21J CRISPRi Gene Perturbation Atlas, Harmonizome

Up-regulated genes (273):
ACR, ADAM18, ADH1A, AHDC1, ALLC, AMOTL1, ANGPTL6, ANKRD39, ANKRD65, ANO9, AQP7, ASMT, ATOH8, ATP4A, ATP6V0D2, AVPR1B, AZIN2, B4GALNT1, BCO2, BSX, C11orf98, C12orf57, C1orf162, C2CD2L, CABLES1,
CACTIN, CALR3, CAMP, CARNS1, CASS4, CCDC152, CCDC68, CCDC97, CD300LF, CDH5, CDRT15, CEP76, CFAP90, CHRD, CHRM4, CIITA, CLEC18C, CLEC6A, CLUL1, CNOT2, COL11A2, COL21A1, COL2A1, CPHXL2, CPNE2,
CRIM1, CSAG3, CXCL14, CYP4A11, CYP4F22, CYTH4, DCP2, DHH, DKK2, DLGAP4, DLX3, DNAJC17, DOK7, DPP9, DPPA3, DRP2, EDN1, ELOVL6, EPB42, ERVV-2, ETV3L, EYS, F2, FAM240A, FAM78A,
FBLN7, FBXO47, FCRLB, FHL5, FOSB, FOXN4, FPR3, FRMD7, FSD1L, FSHR, FXYD3, GABRA2, GATA3, GML, GOLGA8B, GOLGA8H, GPD1, GPR155, GPR26, GPR37L1, GPR62, GRIN2C, GRK4, GUCY2F, GYPE,
H2BC3, HES3, HES4, HGD, HIPK4, HK3, HLA-DPA1, HRG, HSPA1B, HTR3E, IDO1, IFNL4, IFRD1, IFT172, IFT57, IGBP1, IL19, IRGM, ISM2, JAKMIP3, KATNAL2, KCNA3, KCNE1, KCNE2, KCNK9,
KLF14, KLRC1, KMT5B, LCN15, LCP2, LHX6, LIPH, LORICRIN, LPO, LRRC25, LRRC43, LURAP1, LY6G6D, LYZL6, MAGED4, MAPK8, MEIKIN, MESP1, METAP2, MON1A, MORC1, MROH5, MSL1, MT1H, MYOM3,
NBR1, NECAB1, NEK4, NHERF1, NIPSNAP3B, NKX6-3, NMUR1, NPFFR1, NR1D2, NT5DC4, NTN5, NUTM2A, OIT3, OR14A16, OR14A2, OR4D1, OR52E5, OSBPL7, OSER1, OSTN, PADI6, PCCA, PCDH10, PCDHA1, PCDHA7,
PCDHB1, PDE12, PDE4B, PGBD1, PGBDF, PLA2G2C, PLAAT4, POU4F1, PPBP, PPEF2, PRDM5, PREX2, PRPS2, PRPSAP2, PRR29, PRSS33, PSORS1C2, PTGS2, PTPRE, PWWP4, R3HCC1, RAG1, RAP2B, RASGRF1, RBBP8NL,
REST, RETREG1, RIIAD1, RNF227, RPA2, RTBDN, RUFY2, S100PBP, SGSH, SH2D6, SHE, SHROOM2, SIGLECL1, SLC32A1, SLC38A12, SLC4A1, SLC5A11, SLC6A1, SLC6A4, SLITRK3, SLX1B, SMG1, SMIM31, SMKR1, SMLR1,
SMPD3, SMYD1, SNX32, SOCS3, SPDEF, SPDYE9, SPEN, SPIN3, SPINK13, SPMIP1, SPMIP11, STARD6, SUZ12, TAF2, TAS1R1, TBX1, TEAD1, TEX11, TEX13C, TEX29, TGM3, TLE4, TMCO4, TMEM100, TMEM108,
TMEM39B, TMPRSS11F, TNFRSF1B, TNFSF4, TPH1, TRAF2, TRPV5, TSLP, TTC7B, TTL, TUBB4A, TUBB8, TULP2, UCP2, USP15, USP27X, VASH2, VPS13D, VWA3B, WBP2NL, WDFY1, WNT7B, ZEB1
